# Up-regulated Genes In Brainstem Of HD Q175 Mice PMID26900923

Organism: Homo sapiens
Source: Enrichr library HDSigDB Human 2021
Set type: gene signatures collected for Huntington's disease research
Resource: https://www.hdinhd.org/

Genes (499):
GREB1, DDR1, FAM234A, JUP, APOOL, EPB41L2, EHD1, INPPL1, ARHGEF37, ENPP6, FYB1, RHOBTB3, THSD7A, ELOVL2, POU3F3, MIF4GD, FRMD4A, NEK9, COX7A1, LRIG3, CCL15, REEP3, GALNT10, NIPAL3, P2RX7,
SERINC5, FCGR2B, PAK2, ESR1, H2BC6, JAM3, TBC1D8B, OLIG1, ZMPSTE24, SEMA3D, PPP2R3A, APLN, DECR1, JAM2, RNPEP, LCORL, MARCKSL1, LDLRAD3, CSAD, PRAG1, ADO, KTN1, BST2, PTPN13, TCF4,
TJP2, TMED5, USP54, NCAN, TMEM268, RNGTT, RRM2B, GNG11, DSCAML1, RHOJ, APOD, CCL3L1, RP2, SREBF1, TMED7-TICAM2, PRRG1, NEO1, CST7, SH3D19, SKAP2, SMAD3, THBS2, FOXO4, CD82, ARHGEF2,
ITGAX, DIPK2A, CCL23, SLC67A1, ITGAV, IRGM, TM7SF3, CTNND1, OLIG2, PPL, GCA, RRBP1, LIMD1, ADA, JAK2, HTRA3, ATF5, FCGR2C, LAMP2, H2BC10, ELF1, NPC1, INKA2, TNNI1, CCDC88A,
VWA5A, ADAM10, ECH1, GNG12, PLPP2, SCD, NOD1, IL17RB, SLC45A3, SRPK3, GAB4, IFIT2, DMRTA1, HHIP, TMEM278, AASS, TNFRSF13C, RETREG1, ALDH3B2, NF2, NFIB, AFAP1, KCTD10, USP18, SCAMP2,
COL9A3, TASOR, CILK1, RNF130, HSDL2, LAD1, PRPS2, H1-4, ELL2, THSD1, CPT2, HFE, LRRN1, FOLH1B, EDA2R, CTNNA1, RASAL2, TFDP2, IFIT1, TMCC3, H2BC4, GPSM2, ALDH3B1, EVI2A, WLS,
ANTXR1, ENPP1, CACNA2D4, PON3, IFI27L1, STAT1, DENND2B, IFIT1B, ABCG1, GALNT11, H1-2, LGALS3BP, CDKN1C, CDH19, DOCK9, SMURF2, CREB3L2, IFIT3, RUBCN, ROR2, ARHGEF10, ANO10, HOXA9, CLDN14, HOXA6,
ACSS3, PROX1, PCOLCE2, ANKRD13A, ZFAND6, ATP7A, CFLAR, EID1, HBEGF, KCTD12, GPR62, ABCA8, FOXO1, STRN, DLL1, ABHD1, SPATA2, FIBIN, ADAM17, PCDH15, LCTL, IL17B, SLC13A5, IFI44, GLCCI1,
NFE2L3, APLP1, FBXL3, SALL1, DUSP3, MEGF10, NMI, GALNT6, LRRC4, S100B, GRK4, GSN, ABCA1, TOR1AIP1, P4HA3, LRRTM3, TRAF6, ITPRID2, SSPOP, SULF2, FAAH, GAB2, GALNT7, DIPK1C, FGD3,
CCL3, BCOR, CPOX, ERAP1, SNX18, EGLN3, ARFGAP3, FAM120C, ACY3, DUSP15, E2F2, CPXM2, SHC4, SPNS2, TMC3, PLPPR5, TMC6, PTK2, SH3BP5, CLIC4, MLH3, MACROD1, BCHE, NEK7, TCF12,
TSPAN15, ADGRG6, TLN1, WASF2, RAG1, PCDHGB2, SLC4A2, PON2, SELENOT, RPS6KA5, GDPD5, TNS3, SIRT2, SERTAD2, PHACTR1, ACAP2, CA13, ENPP3, FBXO32, ATP9A, CYTH1, PLD1, DENND11, PLXNB3, PELI1,
MAML2, MARCHF1, CHST3, MPEG1, PCDHGA11, H2BC21, LIPE, BRINP3, TMEM185B, PMM2, RDX, PLA2G4A, GPR155, LGI3, APLP2, PDGFD, NDE1, IFI27L2, H2BC7, SATB1, ANKRD40, WIPF1, IKZF2, STAG2, KLHL2,
FKBP14, FGF1, SH3GLB1, CCL18, TMEM144, SEMA4D, OASL2P, TEX261, MNDA, ACOT2, NDP, MFSD2A, ATP11A, NFE2L2, TRAK2, POC1B-GALNT4, CHD7, MKRN4P, PHF21A, HSD17B4, PCDHGA10, TMEM150A, CNTN2, ADSS1, CCDC9B,
NOTCH1, SYNGR2, P2RX4, CNKSR3, TMEM98, MASP1, CNN3, ACOT1, SLC12A2, RDM1, RNF144A, SERPINA3, HOXD9, ANXA5, SGPP1, IRF7, ZNF488, SACK1B, KNDC1, OTUD7B, B2M, LPAR6, TRIM56, IGFBP4, HADHA,
LRP10, CDH11, LHFPL2, MYO1E, SOX8, SERPINB6, CHDH, LRRC8D, SEC24D, RAB20, FGF7, SLC34A3, COBLL1, WNT3, APBB1IP, SFT2D2, CHN2, H2BC8, FOLH1, ANGPT1, GFRA1, IFI27, CLEC7A, EMILIN2, SLC37A3,
DNAH8, LIX1L, TBC1D9B, COL9A2, NCKAP5, ZER1, TRIP4, CYP2J2, GNB4, GJC2, GTF2E1, CARD19, RNF43, ANP32E, TXNDC16, MPP2, PSAT1, DPYSL5, PDLIM5, ZNF180, EZR, SMOC1, ATL3, STAM2, RBL2,
OMG, BAZ2B, TMTC2, POLR2A, TMED7, PRKCQ, ITGAD, SH3TC2, GALNT4, RAB31, RB1, ZNF608, EYA4, PPP6C, XAF1, MYBPC1, RFTN2, ATP10B, CCL3L3, ARPC1B, PARP12, GID4, BCAS1, PBXIP1, PYHIN1,
SH3BGRL, SLC4A1AP, OXSR1, PIGH, INTS4, FCGR2A, SYNE3, MARCHF8, PRKD3, VASH1, ELAVL3, MYO1D, DIXDC1, USP25, POC1A, GRHPR, PLCG2, ALCAM, SS18, COX6B2, PREX1, LIMA1, PEA15, HIP1R, GTF2I,
CCBE1, ABL1, CARHSP1, PLXDC2, ANLN, CHP2, PARD3, TRIM25, UGP2, SPOP, PDZRN4, ACSBG1, ZCCHC24, USP41P, DSEL, IFIH1, ETV5, PHACTR4, PCDHGA9, SPATA13, ARSB, APBB2, ANKUB1, PLSCR1, ABCA2,
MEST, ARFIP1, LRCH3, DDX60, LRRC42, UBL3, MKRN1, DCDC2, ZHX2, ETV4, PCDHGB1, TOP2B, GADD45A, OSBPL5, ETV1, NFYA, CCND2, IL12RB1, H2BC5, CYB5R2, VXN, VMAC, LMNTD1, TMPRSS5

Study: PMID:26900923
